Gene list: ACSF2
Species: Homo sapiens
Database: Harmonizome dataset CM4AI KOLF21J CRISPRi Gene Perturbation Atlas
Description: acyl-CoA synthetase family member 2.  (NCBI Entrez Gene Database, 80221)
Set type: gene perturbation
Association: gene-gene perturbation associations by differential expression of gene A following perturbation of gene B
Measurement: gene expression by RNA-seq

Increased expression (206):
GBP1, ASB5, TAS2R19, MPO, SPACA5, LVRN, NWD2, SLC10A6, TBC1D3L, C1GALT1C1L, FOXC1, CCL3L3, MYOM3, ANKRD34A, C16orf82, PTGFR, LRRC10B, OCSTAMP, GCSAM, ALDH8A1, KRT81, LANCL3, TAS2R46, CLDN16, LYZL4,
C4BPA, CLCNKB, PARP15, FOXP3, CHRDL2, DEFB123, FRG2C, GPR78, OR5A2, CD22, CD3G, PITX1, OR6B3, SPINT4, PAX8, TUBA4B, UMOD, C10orf67, PTP4A1, FCER2, OLAH, HPR, DAO, TNFRSF14, PTPRH,
CXCL16, TLR8, IL1R2, CAPN8, PLD4, CCR3, FAM131C, C1QTNF9, SH3TC2, TPTE, GGT5, WNT9B, BSND, PRICKLE4, PGAM4, CRB1, PON1, RAX, PGBDF, LTF, VWA5B2, WDR87, NTRK1, SRL, XPNPEP2,
CCDC116, COX4I2, SLFN11, SLC6A18, MAP3K7CL, TIMD4, CFB, FBXO40, KLK7, KLK4, CWH43, ANKRD55, NTN5, H2AC1, OTOP3, COL6A5, CYP26B1, LMOD3, IFITM5, MUC13, VWA3B, DSC1, ISL2, TEKT5, TEKT1,
NT5C1A, NT5C1B, CIMAP1C, ETV3L, LMX1A, DKK1, TRIML1, GJC2, VMO1, GOLGA8Q, ITGAL, SERPINB3, INSM1, RHEX, SOSTDC1, SMIM45, MOBP, GSC2, RBBP8NL, H2BK1, GARIN5B, TRPM5, HSPB9, KCNC2, KRT17,
MORC1, CABP5, LRCOL1, TFAP2A, FNDC8, H4C7, H2BC3, CLEC19A, AQP1, CLCA1, RNF224, PATE2, GBP7, TRARG1, KMO, AKR1B15, ABCG8, CPSF4L, CTAGE9, KLHL41, CAMK2B, WFDC9, CEBPE, CALHM3, C18orf63,
CPA2, OR56A3, ZNF703, MAB21L2, EHF, H2BC15, WDR4, SOX5, ZNF595, TPRN, DENR, SYNGAP1, ALDH9A1, ADM5, BMX, CACNA1I, ATP10B, DND1, NPIPB8, PADI4, RASAL2, NPB, URB2, PARD6G, NSFL1C,
FERMT3, FRY, DDR1, CDK5RAP3, ZFPM1, ANKRD13C, WDR64, ZBED6, MEIKIN, ATP6V0C, RFLNB, ADGRL3, MRFAP1L2, KIF26A, CNOT7, CTSZ, C1RL, TOP2A, BLOC1S1, CEP83, CENPN, ADCY1, PDE10A, MTFP1, FBXO3,
PRRC2C, PISD, SYK, RPS26, PAPOLA, NDUFV1

Decreased expression (95):
IRF2-DT CHRNA10 STAP1 CLCF1 TECTA PTK6 DAND5 POU3F2 PRR15L IL12A CCL25 SLC22A9 PTGER2 TAMALIN PNMA8B PCDHGC3 KLHL35 LOX CFAP74 MFAP4 SLC23A1 NRROS BHLHE40 SLC13A5 ADAM7
TREH CLEC4C CEL LY6G6D MUC19 PPP1R14C CLEC4A LY96 HPX WNT4 MZB1 IDS PPFIBP1 MMP26 NOXRED1 C20orf203 BDP1 CCDC73 EXOC1 TTYH3 MGST2 NCKAP5L STARD13 CCNP SACK1A
SLC43A3 ZCCHC9 UGT8 FAM161A PCSK2 FBXO31 DNAH14 TBC1D2B FAM78A FAM186A MIER1 PAIP2 DYNC2LI1 TP53INP2 PON3 VPS36 BICC1 TANGO2 LYG2 CATSPERQ CER1 EIF2B3 BLTP2 PHF14 FRMD4B
KLHL25 MED13 TMEM39A CCDC51 CFL2 COL9A1 ARHGEF18 HADHB TMEM184C HLA-A EAF1 PLEKHA6 TOP6BL HDAC10 ADARB2 HSD17B1 CREB1 GNB5 ABLIM1 REEP4
